Organism: Homo sapiens
Source: Enrichr library LINCS L1000 Chem Pert
Set type: genes differentially expressed after treatment with a drug or compound
Resource: https://clue.io/

Up-regulated or higher (55):
ANKRD10, ARID5B, AZGP1, CAPN3, CBLB, CCNG2, CDC25B, CDKN1C, CRYAB, DCN, DIXDC1, DNAJC12, DPP4, EGFR, EGR1, ENC1, FZD7, GAREM1, GBP2, GMDS, GOLGA8A, GOLGA8B, HBP1, JUN, KAT6B,
KCNK1, KCNK5, KDM3A, KLF6, KLHL21, KRT14, LGR4, LMO3, MGLL, MYC, NAV2, PDGFA, PLPP3, RIOK3, RPL36, SCYL3, SFRP1, SLC1A1, SLC25A36, SNX11, SOX4, SOX9, STX1A, SULT1C2, TCN1,
TESC, TSPAN5, VNN1, ZBTB16, ZBTB20

Down-regulated or lower (39):
MAGEA6, S100A8, PLAC8, MAGEA12, CXCL8, SH2B3, CKLF, MAGEA3, CD9, ETS2, ADH1B, MXRA7, SQLE, ITM2C, CCND1, FABP6, PNP, TMEM97, KRT8, DAZAP2, GRB7, IGL, HSPA1A, THBD, ALCAM,
DDIT4, CDC25A, OLR1, MMP10, SELL, LAMP3, PSMD10, LAPTM5, C3, PCDH7, HMGCS1, LYN, NCF2, SPARC

Gene set: LJP005 HS578T 3H-torin-2-0.37
